# Cardiac Hypertrophy C1383860 mouse GSE1621 sample 51

Organism: Mus musculus
Source: Enrichr library Disease Perturbations from GEO
Set type: genes differentially expressed in disease samples or models against controls
Resource: http://www.ncbi.nlm.nih.gov/geo/

Up-regulated or higher (287):
2310061I04Rik Acadl Acadm Ackr3 Acta1 Actb Actc1 Actg1 Actg2 Actr3 Akr1a1 Alas1 Aldoa Ankrd1 Anxa2 Anxa5 Ap1s1 App Arf1 Arf5 Arhgdia Arl2bp Arl6ip5 Arpc2 Arpc3
Arpc4 Atox1 Atp5c1-ps Atp5if1 Azin1 Bag2 Bgn Btf3 Btg2 C1qa C1qc Calm1 Capns1 Casq1 Cav3 Cavin3 Ccn2 Cd14 Cd34 Cd63 Cd74 Cd93 Cd99 Cdc42 Cdh5
Cdk2ap1 Cdv3 Cfl1 Chchd3 Chd4 Chpf Ckb Clic1 Clic4 Clip1 Clip4 Clptm1 Clu Cog6 Col15a1 Col1a1 Col1a2 Col3a1 Col4a1 Col4a2 Col5a2 Col6a1 Col6a2 Col6a3 Col8a1
Comt Cox6a2 Cox7c Crip1 Cryab Csrp3 Ctnnb1 Ctps1 Ctss Cyb5r3 Cystm1 Des Dhrs1 Dnaaf10 Dpf2 Dsp Dynll1 Eef1a1 Eef1a2 Eef2 Eln Elob Emp1 Enah Erdr1x
F2r Fahd1 Fbln2 Fbn1 Fhl1 Fkbp1a Flot1 Fscn1 Fstl1 Ftl1-ps2 Fxyd1 Gdf15 Gdi1 Gm11353 Gnai2 Gng5 Golga4 Gpc1 Gpi1 Gsk3a Gsto1 H1f0 H2-Aa H2-Ab1 H2-D1
H2-K1 H2-K2 H2-Q7 H2ac6 H3f3b Hba-a1 Hcfc1r1 Hspb8 Hspg2 Htt Dap Ifitm3 Igfbp6 Igtp Iigp1 Inpp5a Inpp5j Irgm2 Isca1 Itgb1 Bri3 Ivns1abp Jpt1 Jund Jup
Krt36 Lamp1 Lamtor3 Laptm4a Lmna LOC100504882 Ltbp4 Lum Ly6a Ly6c1 Ly6e Lyz2 Mapkapk2 Mef2d Meox1 Mfge8 Mgp Mmp14 Mprip Msn Msrb1 Mt1 Mt2 Myadm Mybpc3
Myh7 Myh9 Myl12b Myl2 Myom1 Naca Ndufa11 Ndufb3 Ndufb8 Ndufs2 Npdc1 Nppa Nppb Nrap Nrtn Ocel1 Pabpc1 Park7 Pcolce Pdha1 Pdlim1 Perp Pgam2 Pkp2 Plp2
Plpp1 Postn Prdx3 Prkar1a Prmt1 Prnp Psmb10 Psmb8 Psmc6 Ptgds Ptma Ptms Ptp4a1 Ptprn Rack1 Rbm3 Rcan1 Rela Rflnb Rhob Rnasek Rnf10 Rpl18 Rpl3 Rpl34
Rpl37a Rps16-ps2 Rps2 Rps23 Rps24 Rps26 Rps3 Rrad Rsph3b Rtn4 S100a11 S100a6 Scx Serpina3n Serpinh1 Sft2d1 Shisa5 Shroom3 Slmap Smdt1 Smpd1 Snrpb Snta1 Snx3 Sparc
Sparcl1 Sptan1 Sri Stmp1 Syngr2 Tagln2 Tgfb1 Timp1 Tmem176b Tmod3 Tmsb10 Tmsb4x Tnip1 Tpm4 Tpt1 Tradd Trak1 Tspan9 Tuba1a Tuba1b Tuba1c Tubb2a Tubb5 Twf2 Ubb
Ube2g1 Uck2 Ugp2 Unc119b Uqcr10 Uqcrq Vamp5 Vasp Wdr1 Xirp1 Ybx1 Ywhaz

Down-regulated or lower (313):
Abcc9, Acaa2, Aco2, Acot7, Acyp2, Ahcyl1, Ahnak, Ak1, Akirin2, Alad, Amd2, Ank, Anxa6, Apbb1, Aplp2, Art1, Art3, Atp1a1, Atp2a2, Atp5f1a, Atp5f1c, Atp5mk, Atp5po, Atp6v1g1, B2m,
BC004004, Bckdha, Bckdk, Bsg, Ca14, Cacna1c, Cacnb2, Cd59a, Cdh2, Ces1d, Chchd10, Cirbp, Ckmt2, Clpp, Cmbl, Copb2, Coq7, Coq9, Cox5b, Cox6c, Cox7b, Cpne3, Cpt2, Crat, Crip2,
Cs, Csde1, Csnk1g2, Scp2, Ctnna1, Ctsd, Cyc1, Dbi, Dcn, Decr1, Dguok, Dlst, Ech1, Echs1, Eci1, Efnb3, Egln1, Eif4a2, Eno3, Entpd4, Entpd5, Ephx2, Esd, Etfa, Etfb,
Etfdh, Fh1, Fhl2, Fhod3, Fkbp4, Fmc1, Fnta, Foxo3, Gaa, Gapdh, Gatd3a, Gm10221, Gm15772, GM19558, Gm6570, Gm9222, Gna12, Gnas, Gnb2, Gnpat, Gpam, Grcc10, Gsn, Gstk1, Gstm1,
Gstm2, Gstp1, Gys1, H3c14, Hadh, Hadhb, Hbb-b1, Hbb-b2, Hcn2, Hdlbp, Herpud1, Hibadh, Hk2, Hopx, Hrc, Hsd17b10, Hsd17b4, Hsdl2, Hspa8, Hspa9, Hspb2, Htra1, Idh2, Idh3a, Idh3g,
Ier3, Ift81, Ift88, Immp1l, Inmt, Isoc1, Ivd, Jtb, Kdelr1, Kdg4, Klf9, Klhl21, Lclat1, Ldb3, Ldha, Ldhb, Lmo7, Lpl, Lrpprc, Maf1, Mdh2, Micos10, Mid1ip1, Mlf1, Mlycd,
Mrpl28, Mrpl30, Mrpl37, Mrpl51, Mrps17, Mrps21, Mtch2, Mtfr1l, Myh6, Myl1, Myl3, Myl4, Myl7, Myzap, Nampt, Naxe, Ndufa3, Ndufa5, Ndufa6, Ndufa8, Ndufa9, Ndufab1, Ndufb10, Ndufb11, Ndufb5,
Ndufb6, Ndufb9, Ndufc1, Ndufs1, Ndufs5, Ndufs6, Ndufv1, Ndufv2, Ndufv3, Nek7, Nfe2l1, Nfs1, Nipsnap2, Nkx2-5, Nnt, Nomo1, Npc1, Nr1d2, Nudt4, Ogn, Pam16, Pcid2, Pdcd5, Pdhb, Pdk4,
Penk, Pex11a, Pfkl, Pfkm, Pgm2, Phb1, Phyh, Pim3, Pip4k2c, Pkig, Pkp4, Plbd1, Plekhb2, Plin4, Plk3, Polr2l, Polr2m, Prdx1, Prkaca, Psma2, Psmb3, Ptcd3, Ptov1, Ptp4a3, Pxmp2,
Pygm, Rab11b, Rab12, Rab24, Rac1, Rbm38, Reep5, Retreg1, Rmc1, Rnaset2a, Rnf26, Rpl13, Rpl19, Rpl21, Rpl22l1, Rpl23a, Rpl27a-ps4, Rpl37, Rpl41, Rpl7, Rpl8, Rplp0, Rplp1, Rps11, Rps15a,
Rps3a1, Rps6, Rtn2, Ryr2, Samm50, Saraf, Sdha, Sdhb, Sdhc, Sdhd, Selenbp1, Sgca, Sh3bp1, Slc25a11, Slc25a20, Slc25a39, Slc25a4, Slc27a1, Slc2a4, Slc4a3, Smyd1, Snu13, Spag7, Sprr1b, Sptbn1,
Stard10, Sucla2, Suclg1, Suclg2, Sumo1, Sumo3, Tango2, Tbc1d10a, Tcea3, Tef, Timp3, Tle5, Tmem160, Tmem205, Tmem70, Tmx2, Tnnc1, Tnni3, Tnnt2, Tpp1, Tsc22d1, Txn2, Txnip, Ubc, Ube2b,
Uqcc2, Uqcr11, Uqcrb, Uqcrc1, Uqcrc2, Uqcrh, Usf2, Usp2, Vdac3, Wbp1, Zc3h3, Zfp94, Zwint

Study: GSE1621
